Organism: Mus musculus
Source: Enrichr library RNAseq Automatic GEO Signatures Mouse
Set type: genes differentially expressed between conditions of a GEO RNA-seq study

Up-regulated or higher (250):
Pcbp2, Sirpb1a, Clec4e, Irf7, Cd300lb, Cd300lf, Trpm2, Dock2, C3, Arid3a, Heg1, H3c8, H4c1, Traf3ip3, Ifi27l2a, Itgal, Lyz2, Cd52, Ptpn6, Ltf, BC037034, Arhgap9, H3c3, Mki67, Fcgr4,
Sla, Zbp1, Irak4, Ncf1, Pfkfb4, Wnt9a, Arrb2, Itgam, Itgb2, Socs3, Lcp1, Fgr, Ptprc, Tarm1, H2ac13, H2bc15, Bin2, H2-Q7, Myo1f, H2-Q4, Emilin2, Rgs14, Fermt3, Cldn15, Rhog,
Cd48, Itgb2l, Fpr1, Mefv, H2bc7, Pirb, Samhd1, Gse1, Cd38, Neurl3, Sema4a, Lbr, HIST1H2AP, S100a9, Pygl, Mafb, Cxcr2, Pilra, Gvin3, Osm, Slfn4, Mxd1, Slc15a3, Rassf4, Per2,
S100a8, Pira2, Ly6a2, Ly6g, Lilrb4b, Nfkbiz, Prg2, Nfe2, Fam110d, H2bc11, Coro1a, Fyb1, AI467606, Vsir, Naip6, Rab44, GM42641, Adam8, H2bc14, Slc43a3, Cers6, Fes, Grk2, Ccl8, Tmem40,
Snx33, Mapkapk3, Serpinb1a, Tpt1, Vav1, Csf2rb2, H2ac11, Nfam1, Ifi47, Ptpn18, Fcnb, Was, Sp110, Cyp4f18, Cybb, Slfn2, Ccr2, Spi1, Insr, Unc13d, Arhgap45, H2-D1, Wfdc21, Oas1a, H1f5,
Ikzf1, Ngp, H4c17, Rasgrp4, Arhgap30, Lyn, Plekho1, Ceacam1, Naip2, H4c6, Ptpn7, Pkn3, Oas2, Cotl1, Gvin1, Chil3, Plac8, Treml2, Hck, Pglyrp1, Clec4d, H1f3, Epx, Arid5a, Lcn2,
A530064D06RIK, Il1b, Atp8b4, H3c15, Tgfb1, Oas3, Lyst, Tnfaip8l2, Mcemp1, Ncf4, Ms4a6d, Kbtbd11, H3c4, Pram1, Arhgdib, Igsf6, H2bc24, 4930438A08Rik, Tifab, H3c7, Syk, Irgm1, Dtx3l, Hk3, Lrg1,
Csf3r, C5ar1, Ly6c2, Pik3cd, Entpd1, Gfi1, Litaf, Plbd1, Snx20, Lgals3, Epsti1, Il1rn, Trem1, Hp, Mpo, H3c13, Arhgap4, Xaf1, Gm12250, Kcnk3, Pdlim1, Sp140, H2-K1, Rps6ka1, Treml6,
H4c12, H2ac10, Adpgk, AB124611, Tgtp2, Padi4, Csf2ra, Rac2, Ear1, Parvg, Slfn1, H3c2, Themis2, Kif14, Pilrb1, Mknk2, Camp, Hrh2, Tmem273, H3c11, Ifitm6, Il18rap, Selplg, Slc28a2, Lilrb4a,
Ccl6, Card9, Cd177, Fam111a, Retnlg, Csf2rb, Mmp8, Clec5a, Trem3, Tnfrsf1b, Ms4a6c, Cd37, Ptafr, IL1F9, Prss57, Trim30b, Gda, H2bc9, Irf1, Lcp2, H2-Q6, Ncf2, Plaur, Pik3r5, Sell

Down-regulated or lower (250):
3830403N18Rik, 5730409E04Rik, Abcb4, Abcb6, Ablim2, Acp5, Acsl6, Actr10, Adamts4, Adra1a, Adra1b, Adra2c, AI593442, Ak5, Aldh1a2, Aldh5a1, Angpt1, Antxr2, Apbb1, Arhgef9, Arl4a, Armcx1, Armcx5, Asic2, Aspn,
Atcay, Atl1, Atp6v0d2, Atp6v1a, Bhlhb9, Bmal1, Bmp7, Ca4, Cald1, Ccl24, Cend1, Chad, Chga, Chst5, Chtop, Cirbp, Cited1, Cldn11, Clstn3, Cnbp, Cnga3, Col23a1, Col5a3, Coq8a, Cpe,
Cplx1, Ctsk, D430041D05Rik, Dcstamp, Degs1, Dgki, Dio2, Diras1, Disp3, Dnajb4, Dpp6, Dpy19l3, Dtd1, Ecm2, Edil3, Elmod1, Endov, Enpp5, Epha10, Epm2a, Esm1, Eya1, F2r, F2rl1, Fam78b,
Fbln7, Fbxo17, Fgf12, Fgfbp1, Frmpd1, Fsbp, Fzd8, Gabarapl1, Gabrg2, Gja1, Gm13288, Gnpda2, Gns, Gpnmb, Gpr19, Gpr34, Gprasp2, Gpsm1, Grin2b, Grm3, H1f0, H3f3b, Herc3, Hexb, Hexim1,
Hmgcll1, Hnrnpdl, Hoga1, Hpgd, Hprt1, Hr, Ibsp, Id2, Idi1-ps1, Impact, Iqsec3, Itga2, Kcna4, Kcnj3, Kcnk2, Kcns1, Kctd13, Kdsr, Khk, Kif1a, Kif21a, Kif5c, Kif7, Klhdc9, Lipo2,
Lmo4, Lpl, Lrit1, Lrrc24, Lynx1, Map3k19, Mapk8ip2, Mapt, Micu3, Mmp9, Mst1r, Mxra7, Myo1e, Nap1l5, Ncald, Ncdn, Nefh, Nefl, Nefm, Npas2, Nrcam, Nrep, Ntsr2, Nuak1, Omd,
Optn, Ormdl1, Oscar, Oxct1, Pabpc4l, Padi1, Pamr1, Parn, Pcdh18, Pdcd4, Pgrmc1, Plat, Plppr5, Pnma2, Pou6f1, Ppa2, Ppp2r3c, Prickle2, Prkar2b, Prss23, Prxl2a, Ptms, Rab26, Rdh8, Reep2,
Rfesd, Rimkla, Rims3, Rnf13, Rnft2, Rwdd3, Cd36, Sccpdh, Scg2, Schip1, Scrn3, Sec22a, Septin7, Serinc1, Serpind1, Sez6l2, Sh3yl1, Shank2, Shisa2, Siglec15, Slc17a6, Slc22a6, Slc25a12, Slc37a2, Slc5a5,
Slc6a1, Slitrk6, Snai2, Snap25, Snph, Snrnp35, Sobp, Sorcs3, Sphk1, St13, Stmn3, Sugp1, Sv2a, Syn1, Syn2, Syngr1, Syt13, Tbc1d1, Tceal3, Tekt5, Tm2d1, Tm4sf19, Tmem151a, Tmem17, Tomm20,
Tram1l1, Trappc6b, Triqk, Trmt9b, Trpc6, Tspan10, Tspan6, Tspyl1, Tspyl4, Ttll7, Ttyh1, Tubb3, Tubb4a, Txn2, Uap1l1, Usp46, Vstm2a, Vstm2l, Wdr6, Wif1, Xylb, Zfp365, Zfp938, Zfp941, Zfyve9

Gene set: Effect Dss Colitis Meninges GSE135733 1
Study: GSE135733
